CPC006 HEC108 6H-BRD-K31342827-12.12
Homo sapiens, Enrichr library LINCS L1000 Chem Pert

Set type: genes differentially expressed after treatment with a drug or compound
Resource: https://clue.io/

Up-regulated or higher (25):
ABL1 AP3D1 APMAP ARHGAP11A ATP2B1 COL1A1 DOCK6 EIF3M GH1 GNL3L GNPAT GREM2 GZMH HUNK HUS1 ITCH LMO4 NPBWR2 PMP22 RAB11B SH3BP5 SLC5A6 UBE3C UBR7 XPO7

Down-regulated or lower (33):
ILK, SGF29, ABCB9, ZNF862, KIF5C, NOP14-AS1, APOC4, ADCK2, LONP2, WWC2, ASF1A, DICER1, RPIA, ACO2, PKP3, CBLB, ACSBG1, ZNF232, PTPRF, BAD, HMOX1, TP53BP1, IL27RA, DPT, BLK,
OXA1L, BABAM2, AP3S2, ZNF589, ITSN1, GNL3L, ASGR2, DCTD
